# Gene-Centric Dissection Variation Hematopoiesis GSE129603 1

Organism: Homo sapiens
Source: Enrichr library RNAseq Automatic GEO Signatures Human
Set type: genes differentially expressed between conditions of a GEO RNA-seq study

Up-regulated or higher (250):
ACSL4, ACTG1, ADAMTSL3, ANK1, ANKRD10, ANKRD36BP1, ANKZF1, ANXA1, AP1G2, APLNR, AQP2, ARG2, ARID3A, ARIH2, ARL8B, ARMC8, ASB3, ASH1L, ASTN2, ATF4, ATXN2L, AXL, BLOC1S6, BSDC1, BTG2,
C11orf21, C9orf85, CABIN1, CAPRIN2, CAV1, CBLB, CCDC144A, CCDC6, CD55, CDK11A, CELA2A, CELA2B, CFAP54, CHAC1, CHD2, CLC, CLCN3, CLEC11A, CPA3, CREB3, CSF1, CXCL8, CXCR4, CYSLTR1, DCAF16,
DCTN5, DDIT3, DDIT4, DDX46, DHRS11, DNAJC2, DNASE1, DUOXA2, EME2, EPAS1, EPM2AIP1, EPX, ERN1, EXOC2, EZH1, FAM131A, FAM228B, FAM241A, FAXDC2, FHL2, FKBP14, FMNL3, FOS, FOSB, FRK,
G0S2, GAB3, GALM, GBP2, GBP4, GET1, H1-0, HAS1, HDC, HECTD4, HERC2, HERC2P2, HERC2P9, HEY1, HIF1A, IGHVII-30-43, ITGA5, KANSL3, KDM6A, KIAA1328, KLHL21, KMT2C, KPNA5, LAIR1, LATS1,
LCOR, LDB1, LETMD1, LGALS12, LNPEP, LONP1, LRATD2, LRRC57, LYRM9, LYZ, MACF1, MAP2K2, MAPK8IP3, MBNL2, METTL16, MGC2752, MICAL3, MIGA2, MIPOL1, MORC4, MT-CO2, MT-CO3, MTHFR, MTO1, MTRNR2L6,
MYO6, NBPF9, NCOA7, NDEL1, NEK5, NFKBID, NME1-NME2, NOPCHAP1, NPIPA1, NPIPB3, NR4A1, NR4A2, NSUN5P1, NUDT4, OGA, OPHN1, PER1, PHACTR4, PHGDH, PIK3CD, PKD1P6, PKM, PLXDC2, PLXNA3, POLDIP3,
POLR2J2, POLR2J3, PPFIBP1, PPP1R3B, PPT2, PRG2, PRKAB1, PRKX, PRPF3, PSMD10, PTK2B, RASEF, RASGRP3, RBM39, RBPJ, RDH16, REXO1L1P, RGS2, RHOBTB3, RIGI, RIOK3, RNASE2, RP11-1070B7.3, RP11-124L9.2, RP11-206L10.2,
RP11-231C14.4, RP11-872D17.8, RPAP2, RPL32P29, RRN3, RSRP1, SAMD4B, SERPINE2, SETD5, SF3B1, SFT2D2, SH2D2A, SLC20A1, SLC25A37, SLC2A3, SLC37A2, SLC38A2, SLC3A2, SLC6A9, SLC7A11, SLC7A5, SMARCA2, SMG1P5, SMIM3, SMOX,
SNAP23, SORBS1, SPOCK1, SQSTM1, SRRM2, SULT1B1, SZT2, TAF7, TBC1D8B, THBS1, THEMIS2, TMEM164, TMEM212, TMEM45A, TNRC6B, TPM4, TRAPPC2, TRIB3, TTC19, TTLL3, TTN, TUBA1A, TXNIP, U2AF1L4, UBOX5,
UBR4, UNC5CL, VAMP1, VCL, VPS13D, VPS8, VTI1B, WASH5P, WIPF3, YIPF4, ZBED6, ZBTB20, ZC3H8, ZFP36L1, ZFP82, ZFTRAF1, ZNF37BP, ZNF439, ZNF440, ZNF460, ZNF677, ZNF700, ZNF767P, ZNF93, ZSCAN30

Down-regulated or lower (250):
ACO2, ACY1, ADISSP, AHCY, AIFM2, AK2, AKR1A1, AMMECR1, ANAPC15, ANXA2, APEH, APOBEC3B, APOL1, APRT, ARF6, ATP5F1A, ATP5F1C, ATP5MC1, ATP5MC3, ATP5ME, AURKB, BECN1, BIRC5, BOLA3, BST2,
BTRC, BUD23, C1QBP, C22orf39, CACYBP, CAD, CAST, CBR1, CCDC25, CCR7, CCT7, CD320, CDC45, CDKN3, CHD1L, CHORDC1, CIB1, CKS2, COX6A1, CSE1L, DCXR, DDX1, DES, DIMT1, DLAT,
DNAJA4, DNMT1, DTL, DTYMK, DYNC2I2, EBNA1BP2, EIF3D, EIF3K, EIF3L, EIF4G2, EIF5A2, ELAC2, ERLIN1, EWSR1, FAH, FAM178B, FASTK, FASTKD5, FBXO4, FDPS, FKBP1A, FKBP4, FSCN1, FTSJ1, GAPDH,
GFUS, GLA, GNPAT, GPS1, GPT, GRHPR, GSDMD, GSTO1, H2AZ1, HACD3, HAGHL, HAUS7, HBQ1, HJURP, HNRNPC, HNRNPDL, HNRNPF, HP1BP3, HSD3B7, HSP90AA1, HSP90B1, HSPA5, HSPA8, HSPE1, IFI27,
IFITM3, IFRD2, IMP4, IMPDH1, INTS11, ISYNA1, ITGB1BP1, IWS1, JPT1, KDELR2, KIF11, KNSTRN, LPCAT3, LRRC75A, LSM7, MAN2B1, MCM4, MDH1, MECR, MESD, MGST3, MIF, MLH1, MMS19, MORF4L2,
MRPL17, MRPL3, MRPS27, MRPS34, MTHFD1, NAA10, NAGA, NDC1, NDUFA10, NDUFA5, NDUFS7, NIBAN2, NME1, NME2, NOP16, NPM1, NUP133, PALM2AKAP2, PCID2, PDIA3, PEMT, PFAS, PFKL, PGAM1, PGK1,
PIM1, PIR, PKLR, PLEK2, PLXND1, POLA1, POLD1, POLD2, POLE2, PPIL2, PPM1G, PPP4R1, PRDX2, PRDX3, PRMT5, PRPF31, PRPS2, PSMA3, PSMA5, PSMB7, PSMB8, PSMC6, PSMD1, PSMD13, PTPMT1,
PTTG1, PUM3, PWP1, QARS, RBM47, RCC1, REXO2, RFC2, RHNO1, RIOX2, RPS2, RPS29, RPS3, RPS6KA4, RRM2, RRP7A, RUVBL2, SAAL1, SDHB, SF3A2, SH3TC2, SKP2, SLC16A1, SLC18B1, SLC22A4,
SLC25A11, SLC25A5, SLC38A5, SLC43A3, SLC5A6, SLFN11, SNX17, SNX5, SOD1, SPAG5, SRSF3, SSNA1, STIP1, STK25, STMN1, STRA13, SUCLG2, TALDO1, TIMM50, TIPIN, TMEM109, TNFRSF19, TOP1MT, TPI1, TPSG1,
TRAF7, TRAP1, TRAPPC4, TUBA1B, TUBB, TUBB2A, TUBB4B, TUBB6, UBA1, UBE2G2, UBLCP1, UCHL3, UHRF1, UQCRC1, UQCRC2, UROD, USP18, USP5, UTP4, VARS1, VDAC1, WASHC5, WDR12, WDR3, XTBD1

Study: GSE129603
